Gene set: CPC006 A375 24H-retinoic acid-40.0
Species: Homo sapiens
Database: Enrichr library LINCS L1000 Chem Pert
Set type: genes differentially expressed after treatment with a drug or compound
Resource: https://clue.io/

Up-regulated or higher (35):
AASS, AKT1, ALDOB, APMAP, B4GALT4, BHLHE40, BNC2, CAPRIN1, CASKIN2, CD47, CD93, CDHR1, CDKN2D, CNOT4, DYNC1LI2, FOSL1, FUT1, IL16, ITGB2, KATNA1, KCNJ5, LOC100508797, MAGOHB, MISP, NPM1,
NQO2, NR3C1, OGFRL1, PMM2, PNMA2, PPP1R14B, PTK2B, RAC2, SYNGR3, WASHC3

Down-regulated or lower (22):
ACKR4, ADGRE5, AP1M2, ASAP3, B4GALT7, BCLAF1, BIRC3, CD4, CD69, CNOT6, CYP3A43, DHRS12, DHRS2, HOXB8, KIFBP, NTRK2, PIGB, SHC1, TBC1D9, ZNF79, ZNF821, ZNF91
